# BRD-A32595718_CVF-CSC-7 BRD-A32595718_HT29_6.0_h_10.0_um

Organism: Homo sapiens
Source: Harmonizome dataset LINCS L1000 CMAP Signatures of Differentially Expressed Genes for Small Molecules
Set type: small molecule perturbation
Association: gene-small molecule associations by differential expression of gene following small molecule perturbation
Measurement: gene expression by L1000 assay

Increased expression (14):
1060P11.3, BAG3, CYP1B1, DNAJC12, HOOK2, HSPA1A, MMP7, NOTCH2, PRPF4, RCN1, SLC1A1, TFPI, TGM2, XBP1

Decreased expression (13):
- CXCL11 (C-X-C motif chemokine ligand 11)
- CXCL9 (C-X-C motif chemokine ligand 9)
- DPYSL3 (dihydropyrimidinase like 3)
- FILIP1L (filamin A interacting protein 1 like)
- GASK1B (golgi associated kinase 1B)
- GSTA1 (glutathione S-transferase alpha 1)
- IGFBP7 (insulin like growth factor binding protein 7)
- IGHM (immunoglobulin heavy constant mu)
- NCAM1 (neural cell adhesion molecule 1)
- RGS5 (regulator of G protein signaling 5)
- RNASE1 (ribonuclease A family member 1, pancreatic)
- TMSB15A (thymosin beta 15A)
- WSB1 (WD repeat and SOCS box containing 1)
